# GSE234340_9_v_7_muc2_mouse

Organism: Mus musculus (genes given as human orthologs)
Source: Harmonizome dataset RummaGEO Gene Perturbation Signatures
Set type: gene perturbation
Association: gene-gene perturbation associations by differential expression of genes across RNA-seq samples from NCBI GEO
Measurement: gene expression by RNA-seq

wt control organoids 12 hours (control 12h intestinal epithelium colonic time intestine vs gli1creert2 alk3 loxp mice muc2 mcherry cells colon (ga3m2 intestinal epithelium positive knockout gli1+ tamoxifen subcutaneous injection time day 30 intestine (RummaGEO, )

Increased expression (898):
TYROBP TAP2 SNAI1 CCDC85A ZBTB8A DIO3 EEPD1 SGSM3 MYO3A ADAMTS17 TRIM15 PPIB CPQ ITGAX INPP4A MCOLN2 ADGRE1 SHLD2 CTSO IQANK1 ATF3 KCTD12 PGBDF RAB2A CLEC5A
MITF CEBPD NOD2 MCF2L S100A9 DMAC2 PLET1 KRAS NRTN GNA14 MMP8 CARHSP1 NTMT1 ARHGEF3 IFRD1 TMCC3 DMTN PSMB10 STX17 NDUFAF7 GRAP2 ECM1 HR AMHR2 SCNN1B
AQP1 GNG10 PCSK7 KCNK6 SLC37A1 TIAM2 PGM3 FAM219A ITGB8 LZTR1 GRID2 PSMB8 PMM2 IP6K1 ACY1 NMI LRRC57 GSTK1 C1QTNF6 ZNF25 EMILIN1 SPRY1 OGFOD2 PLAAT3 ALAS1
PDLIM5 GFI1 APBB3 EGR1 RCN2 CHPT1 TUSC1 GRTP1 BEND7 CMPK2 SAR1A ZNF213 COMMD5 BEST2 RETNLB CBLC MTG1 CILK1 GPCPD1 MS4A7 RAB3D ZNF18 ZNRF1 ARRDC4 OSBPL7
ACAD10 CHRM1 TMED2 NAGA EGF KCNMA1 TNFAIP8 DNAJA4 SHH FBXW4 RGS16 NPDC1 CYP20A1 ZBTB16 CLK1 NR4A2 FRY DAPK1 SHF TXNDC5 GALNT5 FGR GAS6 KCTD2 LDLRAD1
BEX2 NUAK2 ITM2C CDC42EP4 STX5 THBS1 SCAPER SEMA7A OVOL2 WHR1 MACO1 FBXL20 SOCS3 TAPBPL MARVELD1 ACP5 CRACR2A SCARB2 TAT TXNRD3 PLK3 TXNDC11 TDRD7 OSMR TMED3
SLC2A12 MMP2 SCNN1A HEY1 ATP2A3 HEBP1 SMPDL3A VMAC DHRS9 PRRC1 MPRIP TDG RASA4 TRIM10 HGFAC EFCAB5 SYBU SRPRA ACKR3 RAB35 GALNT12 SLC7A4 PRR5 PLPP1 KCNE3
NRBP2 WARS1 TNIP2 CYP21A2 TMC1 SHROOM1 VPS37C ASTE1 MSL2 NCF2 TEKTIP1 PMEPA1 SYT7 GMDS JADE2 TMEM167B PTPRN2 CTXND1 RHOB LAPTM5 NACC2 GPRC5B CLEC14A CRYBB3 LYL1
FYRD1 RASSF6 ASIC1 RHOJ ERLN TRMU CDK5RAP3 CCDC17 GORAB AGT OSBPL5 KLRB1 KCNH2 SMAD7 NFKBIZ DHX32 MUC13 IRF1 TMEM59 UFC1 TPD52L1 SLC49A4 PSMB9 STK32C EPHX4
ELL2 SLC9D1 SLC25A25 SKIL JUND STIM2 ATP5F1E HNMT TPPP3 MARCO TINAGL1 PLEKHB2 LGALS9 PRUNE2 EMC8 TTC33 CREB3L1 VILL ILKAP LPCAT2 PGCKA1 SQSTM1 TSPAN1 GMPPA FBXO21
ERLEC1 SHISA2 GADD45G PIGK FFAR2 DNAJC12 GGTA1 INPP1 ERRFI1 EHD4 AMIGO3 FRAT1 PDE8A MAP2K3 FFAR4 GATA6 HSPB8 MAP1LC3A RPL3 ZC3H7A IFT20 GOLGA5 DLL4 DMBT1 TMC7
PLCB4 PPM1J ITGB5 MOB2 CD53 MRPL52 IL11RA GRK2 CYTH1 SMIM5 PEX7 ADAM8 FBXO31 ABHD17B SPINK4 KLF10 YIPF5 GALNT6 UNC5CL IFIH1 PDE11A RAB27A PPP3CA MIXL1 AGR2
ZC3H12A HLA-DQA1 ZDHHC17 ARIH2 PTGER4 ARC HSD11B2 MAGED2 NUS1 PRR7 LY75 SSH3 NLN PTK6 SPATS2L PRCP SPSB2 HES6 ZC3H8 GDPD5 NR1H2 VPS51 LDHB KLF4 NR4A1
P2RX4 MARCKSL1 NTPCR RNF130 FAP TTC6 PACSIN1 LRRC26 ABCA1 SSC5D APOE KLF6 KAZALD1 ATP6V0D1 CCDC125 ETV5 ZFAND3 SIK1 KDSR ELAPOR1 C1orf198 FUCA1 GRK3 CCDC149 FAM107B
CPNE2 PARP12 CHCHD7 MOB3C KRT15 TASP1 EHD3 EEIG1 MYCN FUT4 SLC43A2 CR1L LCN2 PDE4B PCSK1 LSP1 KANK4 TMCO4 SELENOO CCNL1 ICA1 KHDC3L SLC25A16 SDC2 CEP126
CTNNAL1 ASRGL1 DAB2 CAMTA1 HEPACAM2 EGR4 RHBG SH3GLB2 FAM3B SPP1 PLLP TGM2 SLC5A9 TNFRSF14 FICD CD300LF FSTL4 KCTD14 GHRL FAM3A LRRC17 YIPF3 RNF227 RBM20 FBXL4
INSRR NR4A3 QRICH2 SEMA4A ARFGAP3 DEF6 MAFK SYT10 IQCN SLC41A2 REEP5 PHYH AXL PRKRIP1 FPGT PSMA1 TMEM88 PEMT ARL4D CITED4 TRIM40 PDIA5 NAALADL2 TAPBP ACVR1C
TMEM183A EDN2 BACE2 NIPAL2 CFAP45 FBXW7 CDADC1 FRMD3 FBXO9 TMEM139 FCSK NHERF2 RAPGEF3 TXNDC12 SEC13 ZNF711 KLHDC7A LDLRAD4 FN1 BSCL2 COG3 ABTB1 PRSS22 FNDC10 CMTM6
RNF103 MYLIP OGFR PCCB ATG13 SCMH1 SLC16A6 NEK6 TRIM3 PLPP3 PDIA3 LRPAP1 SPPL2A ANO1 ERI3 CXCR4 HFE TRPC4AP CHST4 CLEC7A CATSPERG BSDC1 EYA2 SLU7 UNC93B1
JUNB YPEL5 MLPH NLRC4 RAMP1 EPCAM EGR2 TOM1 SH3BGRL3 BEST1 SLC36A4 EID1 PDE1B ARHGEF28 SIL1 DMGDH HERPUD1 PTPRE TMC5 OAZ2 TMEM156 SLC44A3 PITHD1 MCTP1 CYP4V2
SELENOS GSDMD TMEM39A NFIL3 HEMK2 FLYWCH2 LIMCH1 GFUS GARNL3 ZNF202 TPSG1 SFT2D3 FNDC5 ACTR1B ATPAF1 MYO1A CLEC4D ETNPPL TM9SF2 ZFP36 YIPF6 IGF2BP1 CCN1 CLMB SORBS3
FKBP7 JUN S100A13 S100A8 SIDT1 CTBP1 NCKAP5 FDX2 CHRNA1 SLA IER2 C1QC RTCB GALNT10 UBA7 FBXO4 CAMKK1 MX1 C1QB CAMK2G CX3CL1 TBCCD1 NUCB1 FRAT2 TRIQK
IL1B IL4R ZNF394 CHRD TTYH1 CARD11 SCARA3 SNX11 SLC39A11 MXD4 DUOX2 PTOV1 QSOX1 RNPEPL1 PFKFB4 CRIP1 ZG16 C12orf56 ZER1 NFATC2 PHYHIP ERMN GARIN4 RBP4 ZFAND5
LDAF1 LOC124904660 MBOAT2 KLF2 LTF VSIR MGAT4B A4GNT ENTREP2 PKD1L3 BTG3 MSH5 RAB37 CCNL2 RBCK1 APPL2 UBXN10 LYSMD4 GUK1 BCL11B PLA2G2C RNF186 TCEA3 BCAT2 SCGB3A1
ERICH2 IGSF8 ARHGAP24 ADGRG1 PDE2A STXBP6 IRAK3 BCAR3 PDCD7 NENF ATOH1 DYSF ABCB9 TBC1D30 CD36 CACNA1B HBEGF SELENOK RABL3 ACSS1 XDH TSC22D3 RASSF1 B3GALT2 SCN8A
PRTN3 SMIM14 ACTR5 PLA2G10 TMEM38B P2RX1 MMP28 VPS33B RSAD2 KLHDC8A RNF215 TLR8 PCK1 B3GNT6 KIT C1orf74 MST1R TBC1D8 CHPF2 TMEM165 SLC39A7 TMEM219 CBS GPNMB CYTH3
ZNF23 LAG3 MIMS2 SMAGP ST3GAL3 C3orf52 TLK2 TOR3A GPR155 PAN3 DMRTA1 MINDY1 CREB3L4 ADGRE5 GMNC PGS1 HSPB7 ACVR1 DUSP5 SLC2A10 FAM114A1 LDLRAP1 AGO4 SLC17A9 CTNNBIP1
DUSP1 HPD POU3F1 RRBP1 ZNF692 MCUR1 SYNE4 BNIP2 PIWIL4 SPDEF UBL3 PIM3 RAC2 ADAMTS3 PARP14 NOXO1 NDUFAF8 FGFR3 RAB27B TBX2 FXYD3 AZIN1 FOS CAMK1 LRG1
SYTL4 MYOT STARD10 CXXC5 ASPSCR1 VEGFB MUC6 RAP1GAP GLDC MLYCD RHBDL3 ARHGEF16 TRIM72 CAPNS1 NCALD ESRP1 RUSF1 PPP1R15A TIFA RGS1 MANSC1 MFSD6 FBXL5 B4GALT1 ZDHHC1
MON1A DYNC1I1 WSCD1 BAG1 ITGB2 B4GALT4 PDGFB TMEM220 RNF39 PDCD4 CLDN2 H6PD ANGPTL2 ADCY2 MARCHF2 C1GALT1 CIITA PLEKHG5 LTO1 BICDL1 CRACR2B KDELR3 GRAMD4 TOR1AIP1 CYP27A1
B3GNT9 SLC35A1 GMPPB PABPN1L NLRC5 PALMD FAM3D CDK19 DEDD2 REPS2 LRRIQ3 CD24 TNFRSF1A RNF11 WTIP CAMK2N1 FUT2 NCSTN BCAS1 MUC3A PDE9A RCC1L EVA1A MAPK13 MCEMP1
CCPG1 SLC2A8 VAV1 CKAP4 ZXDC PIGV CTBS SYNGR2 TTC39A PGGHG TGM5 ANO7 ARSG FOSB NTN5 TRIB2 ZNF777 RALGDS ID4 TMEM181 TM9SF3 SLC27A1 ANKRD23 SNX14 ZBTB42
PRODH XBP1 BORCS5 TENT5B RASD1 METTL25 CGREF1 CDC42EP3 BCKDHA TMC6 C3orf70 PRLH GNE IVNS1ABP BET1L GPR180 EIF6 RPL13 RMDN2 DAGLA CDK17 LIPT2 TRIB1 UBAC2 DIXDC1
PER1 CSRNP1 NHLRC1 TMEM250 GNB2 SLC12A8 OLFML2B TMEM71 EGLN2 EBPL CYB561 ABCG1 FKBP5 RABEP2 DNAJB13 TBC1D20 BTG2 SLC50A1 BHLHA9 GDE1 DENND2D ARL2BP CANT1 TSPAN17 GOPC
SYT2 FAM241A CBFA2T3 SPSB3 CD68 CYBB METTL21A GJC2 DUOXA2 FBRSL1 SGK1 ARFGAP1 FAM194C MTCH1 TXNIP GOLM2 TRIM21 SPNS2 UNC45A SMCO4 ORMDL3 ST6GAL1 FBXL17 SMIM10L1 DNAJC15
PIK3CG DDAH1 PARP10 MCUB CZIB LYPD6B FAM178B DORIP1 PHACTR2 GRIN2D FLCN NDEL1 FLRT2 LRRC66 COASY TAP1 RCN1 STAT3 C11orf16 ENHO MRGPRE UBE2H BCL2

Decreased expression (634):
AAAS ABCC4 ABHD8 ABI3 ACO1 ACSL4 ACTR3 ADAMTSL5 ADM2 ADSS2 AGFG1 AHCY AK4 ALDH1L2 ALDH3A1 ALG3 AMOT ANKLE1 ANKRD13B ANKRD49 ANLN ANO3 ANP32B ANP32E ANXA10
ANXA4 AP1G2 AP1S3 AP3B1 APEX1 ARHGAP11A ARHGAP19 ARHGAP36 ARHGAP40 ARHGAP45 ARHGAP6 ARL3 ARL5A ARMCX2 ARMH2 ASCL1 ASF1B ASPM ATCAY ATG9B ATP2B1 AUNIP AURKA AURKB B4GALT6
B4GAT1 BAIAP3 BAP1 BBS7 BCL6B BIN1 BIRC5 BNIP3 BORA BRD7 BUB1 BUB1B BUB3 CA13 CA2 CA9 CACNG8 CADPS CARS1 CBX5 CBY3 CCDC160 CCDC190 CCDC34 CCDC6
CCDC66 CCDC87 CCK CCNA2 CCNB1 CCNF CCSER2 CDC20 CDC25B CDC40 CDC6 CDCA2 CDCA3 CDCA5 CDCA8 CDK1 CDKL1 CDKN2C CDKN3 CDS2 CENPA CENPF CENPH CENPT CEP89
CERS6 CFAP46 CHAC1 CHAC2 CHRNA4 CHTF18 CIP2A CIT CKAP2L CKS1B CLASP1 CLDND1 CNN2 CNOT4 CNTD1 CNTLN CNTNAP1 COA5 COTL1 CPSF6 CSAD CSNK2A1 CTBP2 CTC1 CUBN
CXCL16 CYB5B CYB5R1 CYP1A1 CYP51A1 DARS2 DCTD DDC DDHD1 DEPDC1B DEPDC7 DGLUCY DHCR24 DHCR7 DIAPH3 DKC1 DKK4 DLGAP5 DMWD DNAJB5 DNAJC18 DNAJC9 DOCK4 DPYSL5 DSG3
DUSP14 DUSP18 DZIP3 E2F3 ECHDC1 ECT2 EFCAB9 EFNA4 EFNA5 EFTUD2 EGLN3 EIF4B EIF4E ELOVL6 ELP2 EME1 EMP2 ENO3 ENTPD5 EPHA2 EPHX1 EPOP ERO1A ESPL1 ETV1
EXOSC8 FAAP24 FADD FAM117B FAM20C FAM216A FANCD2OS FBXO2 FBXO5 FGF19 FGFBP1 FLNA FOXM1 G6PD GALM GARIN1B GARS1 GAS2L3 GCAT GCLC GCLM GDF15 GEN1 GLIS2 GMCL1
GMNN GNB3 GOT2 GPD2 GPHN GRHL3 GSS GTSE1 HAP1 HASPIN HAT1 HAUS1 HCCS HDAC2 HDGF HES5 HIRIP3 HMBOX1 HMG20A HMGA2 HMGCS1 HNRNPA1 HNRNPA2B1 HNRNPR HNRNPUL1
HOMER3 HOXC9 HPSE2 HROB HSD17B7 HSPA14 HUNK HUS1 IDH1 IDS IGSF9 IHH IKBKE IL1RN INCENP INKA2 INPP5J INSIG1 INSL5 INSM1 IQGAP3 ISYNA1 ITGB3BP ITPRIP ITPRIPL1
JDP2 JRK KAT7 KCNH7 KCNMB2 KCNS1 KCTD11 KDM3A KHSRP KIF11 KIF14 KIF18B KIF20A KIF20B KIF22 KIF23 KIF2C KIF3A KLHL2 KNL1 KNSTRN KPNA2 L2HGDH LAMC1 LBR
LDB3 LDHA LGR5 LLGL1 LMNB1 LORICRIN LPIN1 LRP11 LRR1 LRRC69 LRTM3 LRWD1 LSM14B LSS LTA4H LYAR MAD2L1 MAGEE2 MAGIX MAN2A2 MAOA MAP4K4 MAPK11 MARCKS MATCAP1
MBTPS2 MCM7 ME2 MED1 MED14 MED18 MELK MEP1B MIF MIS18BP1 MLXIPL MMAB MPP1 MPZL3 MRPL45 MRPS2 MRPS22 MSMO1 MT4 MTHFD2 MUC2 MVD MYBL2 MYEF2 MYL6B
MYPOP NAB2 NARF NARS1 NCAPD2 NCAPG NCAPH NCOA4 NDC1 NDC80 NDE1 NEFL NEIL1 NEIL3 NEK2 NEK8 NEURL1B NEUROD1 NEUROG3 NFAT5 NICN1 NIF3L1 NMBR NNT NOL4
NONO NOVA2 NOX1 NPAS2 NPEPPS NPM1 NPNT NSDHL NSRP1 NT5DC2 NUF2 NUP107 NUP62 OCLN ODF2 OGDHL OGT OR51C1 OTOP1 OXSM OXSR1 P4HA1 PA2G4 PABIR2 PALM3
PANK1 PANK3 PAPPA2 PARD6B PARPBP PARS2 PASK PATL1 PBK PCDHAC2 PCGF3 PCLAF PCNA PDE5A PDGFA PDK1 PDXP PEAK1 PES1 PFKFB1 PFKL PFKP PGAM1 PGD PGK1
PGM1 PHB1 PHF19 PHF6 PHGDH PHLDA3 PIF1 PIGM PIGS PIGW PIK3R3 PIM2 PINLYP PISD PITPNC1 PITRM1 PKD1L1 PKLR PKM PKMYT1 PKN3 PLCD3 PLEKHG2 PLGRKT PLK4
PLOD2 PLS1 PLSCR2 PMS1 PNMA8A PNPLA6 POLR3G PPEF1 PPHLN1 PPL PPME1 PPP2R5D PRC1 PRMT2IP PRMT5 PROKR1 PROSER3 PRR11 PRR15 PRR9 PRRG4 PRSS50 PSAT1 PSCA PSIP1
PSMC3IP PSME3 PSRC1 PTMA PTPRD QSOX2 RAB11FIP1 RACGAP1 RAD18 RAD21 RAD51 RAD51AP1 RAD54B RAI14 RANBP1 RAP2B RASSF2 RCOR2 RDH11 REC8 RFX5 RFX6 RGS11 RIMBP2 RMI2
RNF157 RNF19A RNF212 RPS6KA3 RPUSD2 RRM2 RSRC1 RTTN SACK1D SAE1 SAPCD2 SARS1 SASS6 SC5D SCUBE3 SEH1L SENP7 SENP8 SESN2 SESN3 SET SFXN2 SGIP1 SGO1 SGO2
SGPL1 SH3D19 SHCBP1 SHMT2 SKA1 SKA2 SKA3 SLC11A2 SLC16A13 SLC16A14 SLC16A3 SLC18A1 SLC25A13 SLC25A37 SLC25A48 SLC26A3 SLC31A1 SLC35E4 SLC37A2 SLC5A3 SLC75A1 SLC7A11 SLC9A4 SLC9A7 SMTNL2
SMUG1 SNW1 SNX25 SOX4 SPAG5 SPC25 SPECC1 SPMIP3 SQLE SRBD1 SRSF1 ST13 ST3GAL4 STC2 STRN STX16 STX2 SUV39H1 SYCE2 SYT12 SYT8 TACC3 TACSTD2 TAF6 TAFA2
TARDBP TBC1D1 TBC1D31 TCAF1 TCF7 TDP1 TEDC1 TENM4 TERT TESK2 TGM7 THTPA TIGAR TIPE1 TJP1 TLCD1 TM4SF20 TM4SF5 TM6SF2 TM7SF2 TMEM182 TMEM185A TMEM236 TMEM255A TMPO
TNFAIP1 TNFSF15 TONSL TPGS2 TPX2 TRAK2 TRIB3 TRIM27 TRIM35 TRIP13 TROAP TRPM6 TSGA10 TSPAN7 TSPYL4 TTBK2 TTC21B TTK TTLL12 TUBA1B TUBB TUBB4A TUBG1 TUBGCP4 UACA
UBE2C UBE2I UBE2T ULBP1 UMPS UNC80 UPK3B VDR VPS35L VPS36 VRK1 VSTM2L VSTM5 VWA5B2 WASHC5 WASL WDR54 WWC1 WWP1 XKR7 XRCC1 ZBTB18 ZC4H2 ZFP36L1 ZFP41
ZMPSTE24 ZNF280B ZNF385A ZNF473 ZNF496 ZRANB2 ZSWIM1 ZWILCH ZYX

Study: GSE234340
Link: https://rummageo.com/term-search?q=GSE234340
